Gene list: IWP-L6
Species: Homo sapiens
Database: Enrichr library LINCS L1000 Chem Pert Consensus Sigs
Set type: genes differentially expressed after treatment with a drug or compound
Resource: https://maayanlab.cloud/sigcom-lincs/#/Download

Up-regulated or higher (246):
ACOT9, ADORA2B, AHR, ANKRD46, ANPEP, AOPEP, APIP, APOA2, AQP9, ARF6, ARG1, ARHGDIB, ARRB2, AZIN1, BAG2, BAMBI, BBOX1, BCL2A1, BGN, BTK, C3AR1, C5AR1, CALML5, CCNA2, CD200,
CDC42, CDH11, CES1, CGRRF1, CKS2, CLDN10, CLDN8, CLEC7A, COPS4, CP, CPOX, CRIPT, CRYM, CSTA, CTSD, CYB5R4, DAAM1, DAPK1, DCTPP1, DDC, DEFB1, DOK5, DPYD, DUSP11, DUSP6,
DYNLL1, EAPP, EBAG9, EGR2, EHF, EIF1AX, EIF4E2, EIF5, EMP1, ENC1, ENOPH1, ENPP1, EREG, EVI2A, EVI5, F2RL1, FABP5, FAM107A, FAM171A1, FAR2, FCN1, FLG, FPR1, FRMD4B, GABRP,
GAS2, GINS2, GOLT1B, GPX7, GRWD1, GSTA4, GSTO1, GTPBP8, GUCY1B1, HIKESHI, HLF, HMGB2, HMGB3, HMOX1, HNMT, HOPX, HPRT1, HS2ST1, HSPA1A, HSPA2, HTRA1, ICAM2, ID4, IDI1, IER3IP1,
IFT27, IGFBP1, IGFBP4, JAG1, KCTD12, KLF10, KLK10, KLK5, KLK6, KLK7, KLK8, LAMP5, LAPTM4B, LCN2, LGALS3, LGR4, LST1, LTBP1, LTF, LY96, LYPLA1, MAD2L1, MAFB, MAGEH1, MAL,
MARCKS, MARCKSL1, MBP, MDK, MED7, METTL18, MLF1, MMP9, MPC1, MPC2, MPHOSPH6, MRPL13, MRPL22, MRPL44, MSMB, MTERF3, MUC16, MUC5B, MYC, MYO1B, NDUFAB1, NINJ2, NPY, NXT1, PAK1IP1,
PCNA, PCSK1N, PDCD10, PDLIM3, PECR, PEG3, PHLDA1, PI3, PIR, PLEKHF2, PLN, POLE2, POLR2K, PPIC, PPP2R3C, PRDX4, PROX1, PSMA6, PTP4A1, PTPRN2, PTX3, PUDP, RAB23, RAPGEF5, RBM7,
RBP1, RELN, RFK, RGCC, RGS1, RGS4, RIN2, RP2, RPA3, RPP38, S100A9, S100P, SAMSN1, SAP30, SAR1B, SCML1, SCRG1, SDHAF3, SERPINB2, SFRP4, SGMS1, SIVA1, SLC25A46, SMAD1, SMPDL3A,
SNAP25, SNRPG, SOCS5, SOCS6, SOSTDC1, SPINK5, SPON1, SPRY1, SPTSSA, SQLE, ST3GAL6, STEAP1, STMN2, TAGLN3, TEAD1, TEX30, TF, TGFBR2, THAP11, THBD, THBS1, TIMM9, TM4SF1, TMC5, TMED7,
TMPO, TOX, TOX3, TPM4, TPPP3, TRAPPC6A, TREM1, TSPYL5, TUBB2A, TXNL1, TYRP1, UBE2D1, UEVLD, USP7, VANGL1, VSNL1, WWTR1, XRCC4, ZDHHC13, ZFP36L1, ZNF706

Down-regulated or lower (240):
ACADVL, ADAMTS1, ADCY1, ADCY9, AKAP8L, AKT1, ANKLE2, ANKRD10, AP3D1, APLP2, APOD, ARID4B, ASNS, AXL, BANK1, BAZ2B, BCAP31, BMP2, BSG, BST2, CACNA1D, CASP2, CBS, CCDC86, CCL5,
CCNL2, CD151, CD70, CD81, CDC37, CDIPT, CDK19, CDK5RAP3, CFD, CITED1, CLASP1, CNPY2, COCH, COL4A1, COL4A5, COL4A6, CSAD, CSF3R, CST3, CUX1, CXCL5, CYP27B1, DBI, DGKD, DGLUCY,
DNAJA3, DNM1L, DST, EGR1, EIF1AY, EIF2S3, EIF4G1, EIF4G3, EIF5A, EIF5B, ESYT1, EXOC7, EZH1, FABP4, FABP6, FBN2, FGFR1, FHL1, FIS1, FKBP11, FNBP4, FSTL1, FSTL3, FZD2, GALNT12,
GALNT2, GALNT7, GLG1, GNA11, GNAS, GNG12, GOLGA8A, GOLGA8H, GPATCH8, GPC4, GPD1L, GPI, GSDMB, GSTM3, GUSB, HDHD5, HLA-DOB, HMG20B, HMGCS2, HMGN3, HOXB7, IDO1, IFITM1, IGF2R, IGFBP5,
IKBKE, IL7R, INPP4A, INPPL1, ITGA3, ITGB7, ITPR3, JCHAIN, KCTD5, KIF14, KLRK1, KRT17, KRT18, LAMA3, LAMP1, LEF1, LGALS1, LIMCH1, LONP1, LONP2, LPCAT1, LTBP3, LUC7L3, LY75, LYST,
MAGEA12, MAGEA3, MAGEA6, MAOA, MBOAT7, MGP, MKNK2, MRC2, MS4A1, MSL1, MSX1, MXRA7, MYBL1, MYL6B, NKG7, NKTR, NME3, NOTCH2NLA, NPC1, NPIPB3, NR3C1, NTS, OGT, P4HB, PAN2,
PBX1, PCBP2, PCK2, PCSK7, PFKM, PFKP, PGGHG, PIEZO1, PIGG, PILRB, PLAAT3, PLCB4, PLEKHA5, PLXNA3, PNISR, PRAME, PRKCZ, PRSS21, PTCH1, PYGL, RABEP2, RASA4, RBM26, RBM34, RBM6,
RGS5, RHOBTB3, RNF10, RNF128, RNPEP, RPS4Y1, SCRIB, SCUBE2, SEL1L3, SEMA3C, SERPINE2, SERPING1, SETD5, SFRP1, SHMT2, SIDT2, SLC25A1, SLC39A6, SLC6A8, SLC7A1, SLC7A8, SMARCA4, SMARCC2, SNRNP200, SOBP,
SPATA20, SPG7, SPOCK1, STK25, STUB1, STX4, SULT1C2, SYNE2, TBC1D9B, TBX3, TENT5A, TFF1, TGFBR3, THOC2, TIMP1, TLE4, TLE5, TMBIM6, TMPRSS2, TMT1A, TNIK, TRRAP, TSPAN4, TTC39A, TWIST1,
UCHL1, UPF3A, VAMP1, VCL, VWA8, YBX3, ZC3H11A, ZDHHC17, ZFC3H1, ZNF117, ZNF160, ZNF587, ZNF692, ZNF721, ZNF91
